Gene list: Cycle-Dependent Ythdf2 Entry Wee1 GSE134700 1
Species: Homo sapiens
Database: Enrichr library RNAseq Automatic GEO Signatures Human
Study: GSE134700
Set type: genes differentially expressed between conditions of a GEO RNA-seq study

Up-regulated or higher (250):
ABCA8, ACOT2, ACVR1, ADAMTS5, ADRA2C, AHNAK2, AKT1, ALKBH1, AMTN, ANKFN1, ANKRD10, ANP32A, AP1G2, AP4S1, ARHGEF40, ARL15, ARMH4, BAIAP3, BMP5, BRF1, BTBD6, C14orf119, CACNA1G, CALML4, CD276,
CD68, CDAN1, CEMIP, CEP128, CERK, CHD5, CHSY1, CHSY3, CHTF8, CILP, CLDN9, CNRIP1, COL1A1, COL4A1, COL5A3, COX15, CPNE2, CPZ, CRLF1, CRMP1, CSDC2, CSTF2T, CTSV, CUTC, CXCR4,
CYFIP2, CYP26B1, DDAH2, DDX24, DES, DHRS7, DIO2, DISP1, DISP2, DLST, DNAAF3, DNER, DSE, EDC3, EFL1, EFNA5, EHBP1L1, EIF2B2, ELL3, ENTPD2, EPHA5, EPHB2, ERG28, ERO1A, ESAM,
EXT2, FAT4, FBN1, FLRT2, FOLR1, FOXF2, FOXRED2, GALK2, GALNT13, GALNT18, GAREM1, GBP2, GMPR2, GNB5, GNPTG, GOT1, GPC3, GPX8, GRIK2, HAPLN3, HCFC1R1, HEXB, HIF1AN, HLF, IFI35,
IGDCC4, IGF2, IGFBP7, INPPL1, IPO4, IRS1, ITGA1, ITGA3, JDP2, KCNQ1, KCTD12, KHDRBS3, KLC1, LAMB3, LCMT2, LGMN, LIN52, LPAR5, LRPAP1, LSR, LTBP3, MAPK1IP1L, MESD, MEX3B, MFGE8,
MGP, MPI, MRAP2, MYEF2, MYO1D, NDUFB8, NOP9, NR2F2, NRXN3, OLFM2, OLFML2A, OPRL1, OSGEP, OTOG, OXA1L, PACS2, PAPLN, PATZ1, PCCA, PCDH7, PCK2, PDE3A, PDGFRL, PDIA3, PELO,
PGBD1, PIGO, PIK3R1, PITPNM3, PLEK2, PLTP, PLXDC2, PMCH, PMEL, PMEPA1, PNMA1, PNP, POLDIP3, POLG, PPM1A, PPP4R3A, PRDM11, PRORP, PSEN1, PTK7, RAB11FIP1, RDH11, RIOX1, RMDN2, RNF212,
ROBO3, RPL36AL, RPL4, RRAGA, RTN1, RTRAF, RYR1, S100A16, SALL1, SAMD15, SCARA3, SCN9A, SEMA3C, SETD3, SFXN3, SGCB, SLC12A1, SLC5A5, SLCO1C1, SNW1, SPATA20, SPPL2A, SPTB, SPTLC2, STRA6,
STYX, SUPT16H, SUSD5, SYNPO2, TBC1D2B, TBCD, TCF25, TDP1, TECPR2, TENT5A, TEP1, TGFB1I1, THSD1, TIGD2, TIMM9, TIMP2, TINF2, TLE4, TM9SF1, TMED10, TMED3, TMEM59L, TMEM63C, TMEM74, TMEM91,
TMTC4, TNNI3, TNNT1, TNXB, TOGARAM1, TOX, TOX4, TPT1, TRIM32, TRIM62, TRIP4, TSPAN7, UACA, ULBP1, UNC45A, UPF3B, VAV1, VIM, WARS1, WDR54, WWOX, YWHAH, ZFYVE26, ZNF311, ZNF592

Down-regulated or lower (250):
ABCA3, ABCF2, ACTA2, ADAM33, AGK, AHCYL2, AK3, AKR1B1, AKR1B10, AKR1C2, ALPL, ANAPC7, ANKH, ANO2, AP1S1, APOL6, ARPC1A, ASB9, ATP13A5, ATP5F1B, ATP6AP2, ATPSCKMT, BAIAP2L1, BNIP3, BPGM,
BRD9, BRIX1, BTN3A2, C1orf115, C1R, C1S, C3, C4A, C4B, C5, C5orf22, C5orf34, CACNA2D3, CALD1, CAPZA2, CCR3, CCT5, CD83, CEBPD, CEP72, CFAP263, CMBL, CNTNAP4, COG5, COPG2,
COPZ1, CPS1, CREG2, CS, CSF1, CTPS2, CXCL16, CYP11A1, DDR2, DLD, DNAJC2, DNAJC21, DROSHA, DTX3L, DTX4, DUS4L, EIF2AK1, EIF2S3, EIF4H, ELK1, EPDR1, ESYT2, EXOC3, EXOC4, FAM120C,
FAM171A1, FAS, FASTKD3, FBXO4, G6PD, GABRA3, GAGE12C, GAGE12D, GAGE12J, GAGE2A, GAGE2E, GALNT11, GOLPH3, GSDMC, GSDMD, GSN, GSTK1, GYG2, HEG1, HLA-B, HOXA7, HSBP1L1, IDH1, IFI16, IFITM3,
INHA, INSL4, IQSEC2, IRF2, ISCU, KATNAL2, KICS2, LGALS8, LIFR, LIPA, MAGEA12, MAGEA3, MAGEA6, MAGEB2, MAGED1, MAGT1, MANSC1, MAPK4, MAPRE3, MARS1, MCTP2, ME1, MED10, MFF, MKRN1,
MLLT11, MRAS, MRPS30, MSN, MSRB3, MTMR12, MTRR, MUC1, MX1, NADK2, NAMPT, NINJ2, NKD2, NMI, NPL, NSUN2, NTN4, NUB1, OAS3, OSMR, OTULIN, OXCT1, PAIP1, PARP10, PARP12,
PARP14, PARP3, PARP9, PDCD6, PDHA1, PEX19, PFKM, PGK1, PHF8, PHKA1, PHKA2, PIK3C2B, PIP4K2C, PLEKHG4B, PON2, POR, PPARG, PPM1H, PPP1R3F, PSMB8, PSMB9, PTGS1, PYROXD1, PZP, RAD1,
RASL11A, RBM28, RDH10, RHBDD2, RIMOC1, RINT1, RNF24, RNF41, RP11-159J3.1, RP11-43F13.1, SALL4, SBDS, SCARA5, SDHA, SELENBP1, SKP2, SLC12A7, SLC12A8, SLC1A3, SLC25A13, SLC25A20, SLC35B4, SLC41A3, SLC6A19, SLC9A7,
SLPI, SMARCD3, SMKR1, SND1, SNX12, SOAT1, SORBS2, SP140L, SRD5A1, STAT3, STC1, STK17A, STMP1, STOM, SUB1, SYPL1, SYT13, TAP1, TAP2, TARS1, TCAIM, TDRD7, THEM4, TIMELESS, TKT,
TLR3, TM7SF3, TMED4, TMEM120A, TMEM168, TMEM248, TMEM267, TNFRSF1A, TNNC1, TRAFD1, TRIM24, TRIM38, TRIP13, UBA1, UBE2H, UBE3B, UBE3C, VAV3, VTN, WASL, WDR70, YY2, ZBTB35, ZDHHC21, ZNF862
